Gene set: CPC003 PC3 6H-nizatidine-10.0
Species: Homo sapiens
Database: Enrichr library LINCS L1000 Chem Pert
Set type: genes differentially expressed after treatment with a drug or compound
Resource: https://clue.io/

Up-regulated or higher (40):
- KRT5 (keratin 5)
- TRPM3 (transient receptor potential cation channel subfamily M member 3)
- MVB12B (multivesicular body subunit 12B)
- IGF1R (insulin like growth factor 1 receptor)
- ZNF407 (zinc finger protein 407)
- IL16 (interleukin 16)
- NBR1 (NBR1 autophagy cargo receptor)
- CENPN (centromere protein N)
- TAPBPL (TAP binding protein like)
- PPFIBP2 (PPFIB scaffold protein 2)
- PGAM1 (phosphoglycerate mutase 1)
- ADRA1A (adrenoceptor alpha 1A)
- KCNJ12 (potassium inwardly rectifying channel subfamily J member 12)
- PAH (phenylalanine hydroxylase)
- L1CAM (L1 cell adhesion molecule)
- AKR7A3 (aldo-keto reductase family 7 member A3)
- ANAPC5 (anaphase promoting complex subunit 5)
- KRT4 (keratin 4)
- BAG3 (BAG cochaperone 3)
- PPIA (peptidylprolyl isomerase A)
- DTNA (dystrobrevin alpha)
- GPRASP3 (G protein-coupled receptor associated sorting protein family member 3)
- YME1L1 (YME1 like 1 ATPase)
- MEIS3P1 (Meis homeobox 3 pseudogene 1)
- IGHMBP2 (immunoglobulin mu DNA binding protein 2)
- MPP3 (MAGUK p55 scaffold protein 3)
- KAZALD1 (Kazal type serine peptidase inhibitor domain 1)
- KDM4A (lysine demethylase 4A)
- AKAP13 (A-kinase anchoring protein 13)
- HAVCR1 (hepatitis A virus cellular receptor 1)
- ITPR1 (inositol 1,4,5-trisphosphate receptor type 1)
- MAP2K2 (mitogen-activated protein kinase kinase 2)
- LIG3 (DNA ligase 3)
- KHDRBS3 (KH RNA binding domain containing, signal transduction associated 3)
- KAT7 (lysine acetyltransferase 7)
- LAMP2 (lysosome associated membrane protein 2)
- CALY (calcyon neuron specific vesicular protein)
- CUL9 (cullin 9)
- PRY (PTPN13 like Y-linked)
- NCR3 (natural cytotoxicity triggering receptor 3)

Down-regulated or lower (26):
ABCF3, ABCG4, ADRB2, AP3S2, APOC4, APOE, ASAP3, CACNB1, CADM4, CDC14B, CNTLN, COL5A3, COL8A1, DHRS2, DPT, DPYD, DSCR4, GP2, HHEX, IGL, LINC00574, LINC00588, PSMC6, RAB27A, RETREG2,
UBE2J1
